Organism: Homo sapiens
Source: Harmonizome dataset CMAP Signatures of Differentially Expressed Genes for Small Molecules
Set type: small molecule perturbation
Association: gene-small molecule associations by differential expression of gene following small molecule perturbation
Measurement: gene expression by microarray

Increased expression (98):
AASS, AKR1C4, AKT3, ALDH3B1, ANGPTL2, ANXA10, AP1S1, ARHGEF10, ATOSB, CCL2, CD58, CEP68, CISH, CNGB3, CPPED1, CTIF, CTSF, DLK2, DPF3, DSTYK, ELMO2, FBLN1, FBXO22, FBXW10B, FGF6,
FLJ11292, FOXN2, GEMIN8, GLP1R, GLRA1, GPR37, GSTA3, H2BC15, HABP4, HDAC6, HEXA, HOOK1, HYAL3, IFI44L, KCNF1, KCNS1, KIF25, KLHL29, KMO, LMAN1, LRRK1, MADCAM1, MAP7, MAPK7, MBNL2,
MCC, MDM2, MFGE8, MMP16, MPZ, MTHFR, MX1, NAALAD2, NCKIPSD, OASL, OR2H2, PATJ, PCOLCE, PDE4DIP, PFKFB2, PHF7, PLCD1, PLD2, PLD3, PMS2P2, PRKCI, RBM34, RBM48, RFX2, RIN3,
RUNX1, SCN10A, SELL, SH2D3A, SLC15A1, SLC6A2, SLCO1A2, SPOCK2, SPTLC2, STAC, TACC1, TAF9B, TBCD, TDRD1, TFDP3, THRA, TIMM50, TP53I11, VCAN, WEE1, WWP2, YY2, ZFHX2

Decreased expression (97):
- PISD (phosphatidylserine decarboxylase)
- CNKSR1 (connector enhancer of kinase suppressor of Ras 1)
- MCTP1 (multiple C2 and transmembrane domain containing 1)
- PLEKHA6 (pleckstrin homology domain containing A6)
- H3C2 (H3 clustered histone 2)
- APOLD1 (apolipoprotein L domain containing 1)
- ZNF442 (zinc finger protein 442)
- FADS2 (fatty acid desaturase 2)
- AUH (AU RNA binding methylglutaconyl-CoA hydratase)
- AAAS (aladin WD repeat nucleoporin)
- TRAIP (TRAF interacting protein)
- PDLIM2 (PDZ and LIM domain 2)
- TOMM22 (translocase of outer mitochondrial membrane 22)
- PGCKA1 (PDCD10 and GCKIII kinases associated 1)
- CPED1 (cadherin like and PC-esterase domain containing 1)
- H2AC14 (H2A clustered histone 14)
- SCAI (suppressor of cancer cell invasion)
- MAGEF1 (MAGE family member F1)
- CFAP69 (cilia and flagella associated protein 69)
- TAOK1 (TAO kinase 1)
- PARD6A (par-6 family cell polarity regulator alpha)
- SOD3 (superoxide dismutase 3)
- C8ORF60
- CEP85 (centrosomal protein 85)
- METTL25B (methyltransferase like 25B)
- TMBIM1 (transmembrane BAX inhibitor motif containing 1)
- AMPD2 (adenosine monophosphate deaminase 2)
- HYAL2 (hyaluronidase 2)
- CHAC1 (ChaC glutathione specific gamma-glutamylcyclotransferase 1)
- UNC13B (unc-13 homolog B)
- DNAJC7 (DnaJ heat shock protein family (Hsp40) member C7)
- POLR3D (RNA polymerase III subunit D)
- METRN (meteorin, glial cell differentiation regulator)
- RANBP17 (RAN binding protein 17)
- LRFN3 (leucine rich repeat and fibronectin type III domain containing 3)
- ZNF84 (zinc finger protein 84)
- PDGFRL (platelet derived growth factor receptor like)
- CRADD (CARD and death domain containing adaptor protein)
- SUN2 (Sad1 and UNC84 domain containing 2)
- TUBA3C (tubulin alpha 3c)
- C1orf159 (chromosome 1 open reading frame 159)
- ZBTB10 (zinc finger and BTB domain containing 10)
- JUNB (JunB proto-oncogene, AP-1 transcription factor subunit)
- ANKZF1 (ankyrin repeat and zinc finger peptidyl tRNA hydrolase 1)
- CCDC106 (coiled-coil domain containing 106)
- OSGEPL1 (O-sialoglycoprotein endopeptidase like 1)
- GALNT12 (polypeptide N-acetylgalactosaminyltransferase 12)
- ZNF175 (zinc finger protein 175)
- ITM2C (integral membrane protein 2C)
- KIAA0513 (KIAA0513)
- TAF15 (TATA-box binding protein associated factor 15)
- AKR1B10 (aldo-keto reductase family 1 member B10)
- VPS35L (VPS35 endosomal protein sorting factor like)
- GPR137B (G protein-coupled receptor 137B)
- ZNF580 (zinc finger protein 580)
- RPL10L (ribosomal protein L10 like)
- RIGI (RNA sensor RIG-I)
- TPST2 (tyrosylprotein sulfotransferase 2)
- TRAF6 (TNF receptor associated factor 6)
- SYNPO (synaptopodin)
- CRYBA2 (crystallin beta A2)
- TRMT2A (tRNA methyltransferase 2A)
- PMCH (pro-melanin concentrating hormone)
- CDK3 (cyclin dependent kinase 3)
- ECM1 (extracellular matrix protein 1)
- MYO9A (myosin IXA)
- CDKN1A (cyclin dependent kinase inhibitor 1A)
- TNFSF13 (TNF superfamily member 13)
- CCNT1 (cyclin T1)
- VEZT (vezatin, adherens junctions transmembrane protein)
- ZNHIT2 (zinc finger HIT-type containing 2)
- URM1 (ubiquitin related modifier 1)
- BCKDHA (branched chain keto acid dehydrogenase E1 subunit alpha)
- PHLDA3 (pleckstrin homology like domain family A member 3)
- IRAK4 (interleukin 1 receptor associated kinase 4)
- NPM3 (nucleophosmin/nucleoplasmin 3)
- DEAF1 (DEAF1 transcription factor)
- AATF (apoptosis antagonizing transcription factor)
- SLC25A23 (solute carrier family 25 member 23)
- STX5 (syntaxin 5)
- STX1A (syntaxin 1A)
- PIM2 (Pim-2 proto-oncogene, serine/threonine kinase)
- ACP2 (acid phosphatase 2, lysosomal)
- NUPR1 (nuclear protein 1, transcriptional regulator)
- MGAT4B (alpha-1,3-mannosyl-glycoprotein 4-beta-N-acetylglucosaminyltransferase B)
- NT5DC3 (5'-nucleotidase domain containing 3)
- PRKCD (protein kinase C delta)
- C5 (complement C5)
- ZNF551 (zinc finger protein 551)
- NUP62CL (nucleoporin 62 C-terminal like)
- UROS (uroporphyrinogen III synthase)
- GLT8D2 (glycosyltransferase 8 domain containing 2)
- ZNF862 (zinc finger protein 862)
- HLX (H2.0 like homeobox)
- SCN1B (sodium voltage-gated channel beta subunit 1)
- IFNA14 (interferon alpha 14)
- USP27X (ubiquitin specific peptidase 27 X-linked)

Gene list: estriol-5866
